# PPARA ACTIVATION MOUSE GSE17250 CREEDSID GENE 502 DOWN

Organism: Mus musculus (genes given as human orthologs)
Source: ChEA3 benchmark signatures
Content: genes that go down after a single transcription factor is knocked out, knocked down or overexpressed (GEO study)

Genes (212):
AASS, ABCA6, ABCG5, ACADSB, ADAMTSL4, ADRB2, AGFG2, AHR, AHSG, ALDH4A1, ALDH8A1, ANKRD37, ARHGEF19, ARRDC3, ASB11, B3GALNT1, B3GALT1, B4GALNT1, BAAT, BAMBI, BCL6B, BEX2, BHMT, BHMT2, BICC1,
BLM, BMP4, BOK, C4BPA, C6, CBLN3, CBS, CCDC25, CCNF, CD28, CDKN2D, CDKN3, CDO1, CFHR2, CISH, CITED1, COL15A1, CPN2, CPS1, CRIM1, CRP, CSRP3, CST6, CTH, CXCL2,
CYP17A1, CYP2R1, CYP39A1, CYP7A1, DCXR, DUSP4, EGR1, EGR2, EHBP1, ENPP3, ENTPD8, EPHA1, ERCC6, F11, F13B, FAM107A, FAM25C, FAM47E, FGGY, FMO1, FOXA3, GCHFR, GCKR, GFRA1, GGT6,
GLIS3, GMPPB, GNMT, GPLD1, GSAP, GSDMD, H4C8, HAL, HAO1, HOGA1, IGFBP1, IGFBP3, IGFBP4, IKBKE, IRF5, IRX3, IVD, JUNB, KCNJ8, KCNN2, KCTD11, KLKB1, KRT20, LDHD, LECT2,
LIMD2, LRRC3, MACROH2A2, MANF, MAP2K6, MCCC2, MEGF9, MKRN2OS, MOB3A, MOCS1, MT1A, MT4, MXD1, N4BP2L1, NAB2, NCAPG2, NEDD9, NGEF, NOX4, NPY, OGFRL1, OMD, OXCT1, PAH, PDP1,
PET100, PFKFB1, PIGA, PLCE1, PLPP3, PLS1, PORCN, PPARG, PPARGC1A, PPP1R3B, PPP1R3C, PPP4R4, PRODH, PROZ, PRR16, PSMB9, PTH2R, RBP1, RGS2, ROMO1, RTP3, S100A6, SAA4, SCARA5, SDF2L1,
SDR9C7, SEC14L4, SEC16B, SELENOO, SERPINA10, SERPINA12, SERPINA5, SERPINB2, SERPIND1, SERPINF2, SERTAD3, SGK1, SH2D3C, SH2D4A, SLC10A1, SLC10A2, SLC16A12, SLC16A7, SLC17A1, SLC17A2, SLC17A3, SLC25A38, SLC2A2, SLC35D2, SLC37A4,
SLC3A1, SLC46A3, SLC51B, SLC7A2, SMIM22, SNORD104, SPATA2L, SRD5A2, STEAP4, SULT1A1, SULT1B1, SULT1C2, SULT1D1P, SULT1E1, SVIP, TAFA2, TAT, TBC1D2B, TBCEL, TESK2, TGFBR1, TIPE1, TKFC, TLR2, TMEM14A,
TMEM256, TMEM38A, TREH, TSC22D3, TSTD1, TTC36, TXNDC16, USP43, VASN, YPEL2, ZFAND4, ZMAT1
